CRCGN013_HEPG2_24H:P05
Homo sapiens, Harmonizome dataset Carcinogenome Chemical Perturbation Carcinogenicity Signatures

disulfiram 2.5 um perturbation at 24 h in HEPG2 (Carcinogenome)

Set type: small molecule perturbation
Association: gene-small molecule perturbation associations by differential expression of gene following small molecule perturbation
Measurement: gene expression by L1000 assay

Increased expression (32):
- NUDT9 (nudix hydrolase 9)
- LCN2 (lipocalin 2)
- ABCC5 (ATP binding cassette subfamily C member 5)
- TIAM1 (TIAM Rac1 associated GEF 1)
- STK10 (serine/threonine kinase 10)
- CEBPZ (CCAAT enhancer binding protein zeta)
- DDX42 (DEAD-box helicase 42)
- CLPX (caseinolytic mitochondrial matrix peptidase chaperone subunit X)
- LYN (LYN proto-oncogene, Src family tyrosine kinase)
- MOK (MOK protein kinase)
- TERT (telomerase reverse transcriptase)
- GFOD1 (Gfo/Idh/MocA-like oxidoreductase domain containing 1)
- IKBKE (inhibitor of nuclear factor kappa B kinase subunit epsilon)
- AMDHD2 (amidohydrolase domain containing 2)
- CHMP6 (charged multivesicular body protein 6)
- BAX (BCL2 associated X, apoptosis regulator)
- CBR3 (carbonyl reductase 3)
- RRS1 (regulator of ribosome synthesis 1)
- RAB11FIP1 (RAB11 family interacting protein 1)
- PLEKHJ1 (pleckstrin homology domain containing J1)
- MSRA (methionine sulfoxide reductase A)
- E2F2 (E2F transcription factor 2)
- PLCB3 (phospholipase C beta 3)
- SSBP2 (single stranded DNA binding protein 2)
- CIAO3 (cytosolic iron-sulfur assembly component 3)
- CREG1 (cellular repressor of E1A stimulated genes 1)
- NOSIP (nitric oxide synthase interacting protein)
- ANKRD36C (ankyrin repeat domain 36C)
- ZNF787 (zinc finger protein 787)
- PRPF39 (pre-mRNA processing factor 39)
- CCDC86 (coiled-coil domain containing 86)
- FIS1 (fission, mitochondrial 1)

Decreased expression (19):
IARS2, DNAJA3, ZMIZ1, SLC35F2, HAT1, PRCP, LDHD, SNX11, OXA1L, ST6GALNAC2, EBNA1BP2, NRIP1, DECR1, ATP6V0B, CRELD2, AK5, TLR4, LMBRD1, CPSF7
